Organism: Homo sapiens
Source: Enrichr library LINCS L1000 Chem Pert
Set type: genes differentially expressed after treatment with a drug or compound
Resource: https://clue.io/

Up-regulated or higher (57):
CASQ2 ERG JUN ZNHIT3 LPCAT4 ANK2 CIB2 IGFALS IER3IP1 PARD3 ZNF706 DOCK6 ALDH1A3 EID1 DNASE2 RADX PTPRC CBLB KCNA3 BCKDHB TGFB2 RRN3 BAX PPIA NUBP2
ZNF512B IFI44L CD27 PPFIBP2 APOE ECEL1 NR4A3 CCND2 COLEC11 SPP1 NOS2 CYP1A2 ATP6V0A1 LMF2 TOX4 AKAP13 TBC1D1 PHC1 NOTCH2 COCH IDH2 IL22RA1 DICER1 ULK2 RIPOR1
RGS9 ADCY9 CAPN9 BMAL1 EPS8L2 ZNF787 DMD

Down-regulated or lower (187):
AOC4P FAM153A HKDC1 ARHGAP44 PLCB3 CHIC2 CLDN7 ANGPTL2 ADAMTS7 FAM149B1 CHTOP AURKA CCDC30 CCR9 ELAC1 ANKRD36BP2 CA4 KAT6A PAXBP1 BHLHE40 FUCA1 ANXA11 FOXJ2 C11orf71 CCN2
MVB12B STAT5B CDC40 ANXA4 FBXO38 FGFR2 GOLGA2 NNT CYLD FLJ42627 AQP4 ATXN7L1 LSM14A HBS1L NALF2 SQOR CASP3 FAM149A NPRL3 HROB GABRA4 GALNS SMNDC1 DDX4 ATP2B4
PSPH SORBS3 APOO FLAD1 HSP90AB1 CTF1 MAP2K5 EHMT1 HTR3B PHGDH RAC2 ANXA5 EDNRB CFLAR ARHGAP25 LHX1 ARPC2 KIF14 DAXX ABCB8 ABCD2 ALX3 COL10A1 APEH ADAM11
CUL9 GMPPA HNRNPH2 CRBN JADE2 DPF2 HSD17B11 DNTTIP2 EGFR FOXN1 PSMD2 RPN1 ARID3B SFN CYP27B1 GUCA1A CCND3 FOXC2 HS3ST1 DOC2B CYP3A43 CAMK1G GJB1 COPS7A ABCA6
ART1 CRIM1 ADAM23 LYRM1 DNAL4 RECK DNAJA3 CALM1 RAB3GAP1 ABCA5 CALU FTCD CACNA1I PTPN6 CCHCR1 RAD51C CHI3L1 HGD EIF4B LDLRAD4 EVL B4GALT4 SKIC2 EIF4E2 COPS3
DMAC2L CASP10 FAIM DSN1 COL6A1 NALF1 CALCA HDGFL3 JMJD6 ARL4D GPR65 AAK1 CTTN DHPS ABCF1 AMACR ARID5B FOXO1 CD4 MTERF3 AMDHD2 STUB1 FUT7 ASB1 KLHL21
SOX11 CWH43 S100A13 COIL BSPRY HLTF SH3BP5 COL9A2 CCL5 APOM TMCO1 DNALI1 ARL6IP1 ADAP2 FZD1 LPGAT1 AQP1 CARMIL1 HDAC6 JPT2 HNRNPAB HCG4B ANO2 SESN1 GUCA2B
ADH5 ACADL CTRL DHRS12 CHRNA5 BNIP3L CHD7 CHRNG AKR1B1 DCTD FDFT1 ZNF160

Gene set: CPC011 PC3 6H-epirubicin hydrochloride-10.0
